GSE216043 11 V 9 CISPLATIN HUMAN
Homo sapiens, Enrichr library RummaGEO DrugPerturbations 2025

Study: GSE216043
Set type: genes differentially expressed after treatment with a drug or compound
Resource: https://rummageo.com/

Up-regulated or higher (918):
AAK1, AATF, ABCB6, ABCC5, ABCC6, ABCF1, ABCG2, ABCG8, ABI3, ACAD11, ACTA2, ACTN2, ADA, ADAMTS1, ADAMTS6, ADAMTS8, ADD3, AFAP1L2, AFF4, AGO3, AHNAK, AKAP12, AKAP13, AKAP17A, AKAP5,
AKAP8, AKAP9, ALCAM, ALDH1A3, ALDH7A1, ALX4, AMIGO2, AMOTL1, AMOTL2, ANK1, ANKHD1, ANKRD1, ANKRD18A, ANKRD30BL, ANKRD33B, ANKRD36B, ANKRD52, ANO9, ANXA1, AP5B1, APLP2, APOBEC3C, AREG, ARGLU1, ARHGAP10,
ARHGAP23, ARHGAP5, ARHGEF40, ARL4C, ARPC2, ASIC1, ASXL1, ATAD3C, ATF3, ATG14, ATP11C, ATP1A4, ATP6V0A4, AXDND1, AXL, BAALC, BAZ1A, BBC3, BCL11B, BCL6, BCLAF1, BDKRB1, BDKRB2, BDP1, BEAN1,
BEND7, BEST1, BHLHE40, BHMT2, BLOC1S6, BMAL1, BMP7, BRD2, BTBD10, BTN3A1, BUB1B-PAK6, C16orf82, C1QTNF9, C4A, C4B, C6orf163, CA12, CABP4, CACNA1S, CADM1, CALD1, CALHM5, CALR, CAMSAP2, CAPN2,
CAPRIN2, CARD10, CASP10, CASTOR2, CAV1, CAVIN1, CBX5, CC2D1A, CCAR1, CCDC137, CCDC142, CCDC187, CCDC43, CCDC47, CCDC92, CCDC93, CCN5, CCNB3, CCND1, CCP110, CCR7, CD160, CD177, CD44, CD82,
CDC37, CDC42BPG, CDCP1, CDH5, CDK12, CDKN2B, CDX2, CEACAM20, CEACAM6, CELF2, CENPQ, CENPT, CEP152, CEP78, CEP85L, CFAP119, CGN, CHD6, CHD8, CHST15, CHTF8, CIZ1, CLCA2, CLDN1, CLEC17A,
CLEC1A, CLIP1, CLSPN, CLU, CMBL, CNN2, COG1, COL16A1, COL17A1, COL1A1, COL27A1, COL6A1, COL6A6, COL7A1, COL9A2, COX20, CPE, CPLANE1, CRCP, CRYBG2, CSF1, CSF3R, CSH1, CSNK1G1, CSPG4,
CTAGE8, CTCF, CTNNBL1, CTNS, CTSA, CTSV, CTTNBP2NL, CXXC1, CYFIP2, CYP1B1, CYP21A2, CYP4F2, CYP4F3, CYSLTR1, DACH1, DALRD3, DCTN5, DDI2, DDX24, DDX27, DDX56, DGCR8, DGKA, DHX38, DIAPH1,
DLK1, DNAH10, DNAH3, DNAH5, DNAH8, DNAI3, DNAJC14, DNAJC21, DNAJC5, DNAJC5G, DND1, DNM1, DNMT1, DNTTIP2, DPEP1, DPP9, DQX1, DRAM1, DRAXIN, DRC11L, DSPP, DST, DUOXA1, DUSP6, DYNC1H1,
DYNC1I2, DYNC1LI2, DYNLT4, E2F7, ECE1, ECM1, EDA2R, EDRF1, EEF1D, EFHB, EFNB1, EGFLAM, EGR3, EI24, EIF3C, EIF4G1, ELAPOR1, ELAVL2, ELF3, ELF4, ELFN2, ELOF1, EMILIN2, EML4, ENAH,
ENC1, EOMES, EPAS1, EPHB6, EPN3, EPS8L2, ERAP2, ERC1, ERC2, ETV3, EZR, F2RL2, F5, FABP3, FAH, FAM110B, FAM114A1, FAM169A, FAM193A, FAM229A, FASN, FAU, FBLN5, FBN2, FBXL18,
FBXO44, FBXW7, FDXR, FETUB, FGF1, FGF18, FHL2, FICD, FKBP14, FLACC1, FLNC, FMR1, FNDC5, FOSL1, FOSL2, FOXE1, FOXI3, FOXO1, FOXO3B, FRMD4A, FTH1, FTSJ3, FXYD3, FZR1, GABRA1,
GABRR3, GADD45A, GADD45B, GAN, GASK1A, GASK1B, GATA3, GCLM, GDPD5, GGCX, GJD3, GLIPR1L1, GLTP, GNGT2, GOLGB1, GPAT3, GPATCH2L, GPC4, GPER1, GPR157, GPR87, GPRC5A, GPRIN2, GRM4, GRM6,
GSDMA, GSR, GSTA1, GTF2H2C, GXYLT1, HAL, HAP1, HBEGF, HCN1, HCRTR1, HEBP2, HEG1, HES2, HEXIM1, HHIPL1, HHIPL2, HMOX1, HNRNPH1, HOXA1, HOXA10, HOXA11, HOXA3, HOXA5, HOXA9, HOXB4,
HOXB5, HOXB8, HOXC13, HOXC6, HOXC8, HOXD1, HOXD13, HR, HSD17B3, HSP90AB1, HSPA4L, ICOSLG, IDH3A, IER2, IFFO2, IFI16, IFIT2, IFIT3, IFNAR1, IFT122, IFT54, IGF2, IGF2BP2, IKBIP, IKZF3,
IL11, IL27RA, IL6R, IMPDH1, INKA2, INPP5D, IRAG2, IRF1, IRF2BP2, ISCU, ISLR, ISYNA1, ITIH5, ITPKB, ITPRIPL2, IWS1, JAKMIP3, JAM2, JCAD, JPH4, JUN, JUND, KANK4, KCNB1, KCNC4,
KCNH8, KCNJ16, KCNV1, KCTD20, KIAA1755, KIF3B, KLF5, KLK2, KMT2A, KMT2B, KMT2C, KPNA1, KPNA4, KPNA6, KPNB1, KREMEN1, KRR1, KRT17, KTN1, LACC1, LAD1, LAMA1, LAMB3, LAMC1, LAMC2,
LAPTM5, LATS2, LCAT, LCE1E, LDLRAD1, LDLRAD2, LEF1, LENG9, LGALS14, LGALS7B, LGI4, LHX1, LIMA1, LIMCH1, LIMK2, LRP10, LRRTM2, LSG1, LUC7L3, LUZP1, LY6G5B, LY6G6F, LYAR, LYPD1, LZIC,
MAB21L4, MAFB, MAN1A2, MAP1B, MAP3K14, MAP3K4, MAP4K4, MAPK13, MARVELD3, MCAM, MDM2, MDN1, MECOM, MED12, MEI1, MESD, METAP1, METAP2, MFAP1, MGAM, MICAL3, MICALL1, MICALL2, MIDEAS, MIER1,
MIMS2, MIURF, MIXL1, MMP2, MORN3, MRNIP, MROH6, MRPL41, MS4A4A, MSGN1, MSH5, MSX1, MSX2, MUC5B, MXI1, MYEOV, MYH11, MYH16, MYL10, MYL9, MYO6, MYOF, NACAD, NACC2, NAV2,
NAV3, NBPF10, NBPF14, NCBP3, NCF2, NCKAP1L, NCOA6, NCS1, NDFIP1, NDRG2, NECTIN4, NEFH, NEFL, NENF, NEURL4, NEXN, NFATC2IP, NFKBID, NHLH2, NHSL2, NIPAL3, NKAIN3, NKAIN4, NKD1, NKTR,
NKX1-2, NKX2-5, NLRC5, NME1, NNMT, NODAL, NOLC1, NOP2, NOP56, NOPCHAP1, NOTCH2NLB, NPIPB13, NPIPB2, NPPB, NPTX2, NQO1, NRDE2, NRP2, NSA2, NSD3, NUAK1, NUAK2, NWD1, OAS3, ODR4,
OLFML1, OLFML2A, OPRD1, OR1M1, OR2M3, OR56A1, OR5AN1, OR5AS1, OR7G2, OSBPL3, OTP, OTUD3, P2RY2, P2RY6, P3H2, PA2G4, PADI3, PADI4, PALLD, PAPPA, PARP15, PARVG, PAX2, PCDH17, PCDHAC1,
PCLAF, PCNX1, PCSK7, PDCD11, PDE4C, PDE4D, PDGFA, PDGFB, PDPR, PEAK1, PEAR1, PEX10, PEX26, PGM2L1, PGPEP1, PHACTR4, PHAX, PHLDA2, PHLDA3, PIGN, PKN2, PKP2, PLA2G4C, PLAC8, PLAT,
PLCD3, PLEKHG3, PLEKHG5, PLEKHH3, PLK2, PLK3, PLTP, PLXDC1, PMEPA1, PNKD, PNN, PNPLA1, POLD3, POLGARF, POLH, POLR1G, POLR2J3, POM121C, POTEC, POTEF, POU2AF1, POU2F2, POU2F3, POU3F1, PPARGC1B,
PPFIBP1, PPIP5K1, PPM1G, PPME1, PPP1R13L, PPP1R15A, PPP1R9B, PPP2R2C, PPY, PRAP1, PRDM2, PRDM4, PROCR, PROM2, PRP4K, PRPF38B, PRR5, PRRC2C, PRRG1, PRRG4, PRTG, PSMC3, PSMF1, PSTPIP2, PTAFR,
PTCHD4, PTGES, PTPN14, PTPRE, PUM3, PVALB, PYDC1, RAB11FIP1, RAB13, RAB31, RAB7B, RAI1, RAI14, RARG, RARS1, RASA2, RASSF9, RBBP4, RBM15, RBM17, RBM20, RBM25, RBM39, RBM41, RBMS2,
RBP4, RC3H1, RCOR1, RD3, REL, RELT, REP15, RETSAT, REXO2, RGS16, RGS5, RHOB, RIOK1, RND3, RNF168, RNF19B, RNF217, RNF43, ROCK1, RPAP3, RPL13A, RPL36, RPL6, RPS19, RPS20,
RRAD, RRM2B, RRP1B, RSKR, RSRP1, RTL10, RTL4, RUNX1, RUNX2, RUNX3, S100A13, S100A3, S1PR3, SAFB, SAFB2, SBSPON, SCAF11, SCAMP4, SCN2A, SEC31A, SECTM1, SEMA3B, SEPTIN11, SERF1B, SERPINB5,
SERPINE1, SERTAD1, SFT2D2, SGPP2, SH3RF2, SH3TC2, SHISAL1, SKAP2, SKIDA1, SLC11A1, SLC16A3, SLC19A3, SLC1A3, SLC1A6, SLC20A1, SLC22A25, SLC2A1, SLC2A3, SLC35E3, SLC38A1, SLC4A11, SLC52A1, SLC5A3, SLC6A11, SLC6A12,
SLC6A17, SLC7A14, SLC7A8, SLITRK4, SLK, SLU7, SMAD3, SMAD5, SMARCA1, SMC1A, SMCHD1, SMG1, SMPD3, SNTB2, SNTG1, SOST, SOX9, SPAG9, SPATA13, SPATA16, SPATS2, SPNS1, SPRY4, SQSTM1, SRARP,
SREK1, SRGAP2, SRP14, SRPK1, SRPX2, SRRM1, SRRM2, SRRM3, SRRT, SRSF11, SRSF4, SRXN1, ST13, ST18, STK17A, STK38, STK4, STON1-GTF2A1L, SULF2, SULT6B1, SUMF2, SV2C, SVOP, SYNE2, SYNGR1,
SYNJ2, SYNPO, SYT17, SYTL4, TAS2R30, TAS2R4, TBC1D9, TBX19, TBX3, TBXT, TCEA3, TCEAL7, TCEAL9, TEAD1, TENM4, TESPA1, TFEC, TGFBR3, TGM2, TIAM1, TIGAR, TIMP3, TJP1, TLE3, TLR6,
TM4SF18, TM4SF19, TMEM184A, TMEM212, TMEM40, TNFAIP2, TNFRSF10A, TNFRSF10D, TNFRSF1B, TNFRSF25, TNFRSF9, TNFSF15, TNIK, TNIP2, TNNC1, TNNT2, TNS3, TOB1, TOX2, TP53BP1, TP53TG3F, TPM2, TREML1, TRH, TRIAP1,
TRIM29, TRIM63, TRIP11, TSC22D2, TSKU, TTC3, TTL, TTR, TUBA4A, TUT4, TWNK, TXNRD1, UBA52, UBALD1, UBASH3B, UBN2, UBR4, UCN2, UFD1, UNC45B, UPF2, USP18, USP3, USP48, USP50,
UTP20, UTP25, UTRN, VIM, WASF2, WIPF2, WIPI2, WLS, WNK1, WNT7A, WNT7B, WNT9B, WSB1, XDH, XPC, YAF2, YBX1, YBX3, YJEFN3, ZBTB38, ZBTB43, ZC3H12D, ZCCHC10, ZDBF2, ZFC3H1,
ZFHX3, ZFYVE16, ZKSCAN1, ZMAT3, ZNF106, ZNF3, ZNF326, ZNF37A, ZNF385A, ZNF430, ZNF488, ZNF512, ZNF526, ZNF66, ZNF665, ZNF835, ZNFX1, ZRANB2

Down-regulated or lower (868):
ZSWIM7, KIF2C, YARS2, CFAP97, CARS1, GSE1, SMIM7, SHMT2, GTF2B, CBX2, SLC1A5, C15orf61, MAF, TXNDC17, RIIAD1, PIP4P2, GK, POLI, XYLT1, APCDD1L, PRPS1L1, DDIT4, ZNF398, AGA, TECPR2,
MAPKAPK5, HDDC3, SMARCAD1, COPB2, PPIA, EPB41, H3-3B, NAT14, SNRPN, EPHA7, METTL22, CHURC1-FNTB, NPRL3, SEMA6A, ARL4D, FZD7, PRIMPOL, HLA-A, ZNF676, TSPAN4, TMED2, RFC4, ANOS1, DCPH1, CTDSPL,
B2M, CIRBP, WDR83, TMEM200A, ZMYND12, PSMG1, TAF12, CCDC28B, FAM20C, GADD45GIP1, STMN1, LSM4, TUBB, OXCT1, HNRNPDL, ACKR4, SLC35A5, RAB39B, LEMD1, TMEM220, ARHGAP19, SOX21, NT5DC1, SIRT5, GPRC5B,
CDH23, ACOT2, BIRC5, HSPBP1, SNX21, CYB5R3, SSBP3, SLC25A22, RADIL, SOX2, EIF5AL1, TCF7L1, PTTG1, RPL22L1, HNRNPF, TRIB3, ZNF77, ZWINT, REC8, PYCR1, C9orf40, PHKA1, TFB1M, UBE2D3, WDR72,
CUTC, EID1, BNIP3, FGF19, HMGB2, NKX3-2, CHRAC1, HSPA1L, ETV5, PBX1, A1BG, TMTC4, PKIB, NUDT7, GPC6, CKLF, LRRN1, ZSCAN10, ADD2, CBR4, DYSF, KCNQ2, CBX4, P2RX1, LRAT,
UQCC5, SMIM43, H2BC5, CACNG7, TSPAN13, ATP8A2, TTC23L, HHIP, VAT1L, SAE1, TMED1, SLC30A9, RPRM, BUB1, YIF1A, NPPC, COX18, PRICKLE1, TPRA1, RAB3GAP1, ECD, SELENOH, CENPA, SAMD11, HHLA1,
NATD1, PCDH18, PSIP1, SACK1D, PEX3, MAD1L1, MPG, TNNI3, NDUFA5, AKIRIN2, LOXL1, GFPT1, CDO1, LSM5, SUMO1, AGL, HDAC2, ATG4D, FGL1, TMEM106B, OSGEPL1, HCN4, EXTL1, POLR1B, TACR1,
GARS1, DUT, ERN2, CCNI, MCUB, JADE1, CCDC25, PLEKHA5, H2AC21, SYN3, MORF4L1, CXCL12, TRDN, FERMT2, ENPP1, GOLPH3L, LDHD, PPP1R1A, PABPC4, MAT2B, FIMP1, BLTP3A, GKN1, SLC35E2B, G0S2,
PPHLN1, PEX16, STC2, ARMH4, CDH4, SELENOM, DYRK4, ELOVL5, MAD2L2, VPS35L, KAT14, CENPH, SPSB2, FDFT1, SMARCA2, GPR27, CNOT7, TMEM255B, KIF20A, ALDH1L2, C2orf76, CLPSL2, PNMA2, PIMREG, SEPHS1,
MYEF2, ULBP1, VSIG10, HSD17B8, SUB1, EPHA1, SH3RF3, REEP5, SLC38A1, PSENEN, AGPAT4, MARCKS, TBCA, PEBP1, APELA, HS3ST3A1, GYG1, GOLGA6C, COCH, TAFA5, NIBAN1, CP, CACNA2D2, CDT1, HJURP,
DGCR6L, TXNIP, MT1E, SYT6, DCAF13, TERF1, NEK3, SLC7A11, UTF1, MYRIP, DOCK11, ACVR1C, CALY, AUTS2, MTHFD2, PRIM1, SLC66A2, ZDHHC4, SERF2, PHGDH, IL15, LSM6, CCDC169, IFITM2, ABCB4,
TEX13B, SOCS2, CDK4, CALM3, TMEM39A, EIF4EBP1, RNASEH2C, INTS13, HMCES, POU5F1B, ZC3H7B, FBXO36, RFESD, NFE2L3, COA5, TTC19, NFYB, HLA-DQA1, VCAN, C11orf71, NXF2B, LGR4, MOCOS, TUBB2B, YEATS4,
PDHB, DDIT3, ZFAND1, RNF187, AK4, ECPAS, TOX3, KAT7, USP7, PARP1, KCNH2, VCF2, ANAPC13, PSMD9, KLHL2, HSD17B4, LRRC8B, SRSF3, ZDHHC24, C5orf47, GDAP1L1, ZNF420, ST6GALNAC3, LYPLA1, SLFN12,
ZIC3, ITSN1, UMODL1, ACYP2, EDIL3, HNRNPA2B1, DNPEP, SUN2, UGT8, OAZ2, HAX1, TRMT112, MGST1, C14orf39, ENPP5, SMIM10L2B, ESRP1, BCAT1, ZNF814, PAIP1, ZNF783, PRR15, H2AC4, MAGEH1, MYO10,
RBPMS, RASSF4, PLK4, ST6GAL1, TNRC6C, CYB5A, FGF4, ADCY5, TRIM59, DEPDC1B, GCDH, SP8, RDH12, DDIT4L, LINGO2, RSL24D1, VSTM2A, DTD1, GPT2, ACTN3, H4C15, SAPCD2, KHDRBS1, BRK1, FGD4,
LOC102724560, NEUROG1, CARM1, MEST, SYNE4, CGREF1, TRABD2B, RAD51, HRC, SPRED1, THY1, CDKN3, SNAPC5, CR1L, PPP1R17, AARS1, ZNF462, SMIM19, MUTYH, ARL6IP4, PRUNE2, MRPL48, APOBEC3D, ASH2L, CCDC169-SOHLH2,
RNF7, CRIPTO, RIT2, NHSL1, B9D1, PHLDA1, TP53I13, ANAPC16, PLPP7, SRSF7, H2AC6, HLTF, CKAP2L, BBIP1, MLYCD, JARID2, RNF212B, RNF146, B4GALT4, RNF150, CCDC172, PDCD2L, ICA1, PNPLA4, FOXH1,
CCNA2, H2BC11, SURF6, IPCEF1, TCP1, OTUD7A, SLC66A3, EIF4A1, PPP2R2B, NFE2L1, GGACT, RAD51AP2, YWHAZ, NIPSNAP2, RASGEF1A, COX11, TTC39B, WDR76, PDE1C, EXOSC8, MED28, RNF41, CCT4, AKNA, THRB,
KIF1A, CLEC2L, CHEK2, NEDD1, UBE2S, LNP1, FRAT2, OLFML3, ZNF483, MTA3, SLC25A23, MPP3, COL26A1, IARS1, QKI, MCRIP2, PCK2, RUMY3, ETV4, UBE2D2, GLI2, PPA2, ASB1, CALCOCO2, NDC80,
CCDC170, CACFD1, LCORL, RWDD2A, LRRC8D, ZBED3, USP32, GLI1, TRIML2, MALSU1, SFT2D1, HERPUD1, CMC1, ASCC1, LY75-CD302, FGFR2, ABT1, TRAPPC9, RLN1, CMAS, SLC25A40, CYSTM1, IL23A, GPX8, HAGH,
BRICD5, TUBE1, TESMIN, HESX1, ACOXL, MED12, GLYATL1, AURKA, MCM6, TIMM9, TCEA1, DUS4L, FYN, NUDT11, UGP2, UGT3A1, ASNS, CD24, ZFPL1, SEPTIN2, AASS, DEPDC1, BTF3L4, GBA3, DMRTA2,
LGALS1, PLCH1, UNC5A, PGAP3, NAGA, POTEI, RNASE1, SOX12, ST3GAL1, CNTROB, GHITM, BEX5, TMEM134, PF4, ASS1, GNB1, GCA, RALGPS1, OAZ1, MRS2, C19orf85, NDUFB4, SRBD1, TSEN15, DNAJC19,
H2AC25, SERINC5, HAS2, ERGIC1, DOK1, AMN1, NDUFS7, MAL2, BLOC1S1, NTS, BICD1, LPIN1, ATP2B3, DPM2, TARS1, ZMYND8, BAMBI, SLC44A4, NBDY, NDUFAB1, GJA1, VSNL1, HMGN5, PTPN5, PIGO,
FILIP1, UTP6, PLGLB1, COPZ1, TM9SF2, PSAT1, USP44, NECAB1, IL21R, TRIM24, TRIOBP, THNSL1, SAYSD1, GEMIN7, KIAA0319L, SCGB3A2, ALDH6A1, KAZALD1, CRELD1, SLC27A6, MORC2, TCL1B, ACO1, TBC1D23, CLEC4D,
PKN1, NDUFAF4, DPPA5, PRSS8, TIMP4, CDK7, PNPLA7, DMAC1, SPOCK1, TMEM170A, TMEM14B, TCFL5, MEIOB, CUL4B, VSIG2, CHMP2B, ZFAND3, ACSS2, SDHAF4, CLIC4, HMGN4, ADCK1, H1-0, MAPKAP1, VLDLR,
TTYH1, SLC25A1, MLST8, ADH5, BPHL, FBXO11, SENP2, RPS6KA2, SNX14, GULP1, PTGES3, FAM131B, MDH2, WARS1, EXT2, ACTR6, GPR180, TEX19, CREBL2, PTPRN2, GRID1, ETFA, BRME1, SH3KBP1, PGPEP1L,
NUDCD2, TMEM18, PPM1H, ANO5, SCD, TPTE, DNMT3B, SFRP2, RCHY1, PPM1B, C12orf56, IRAK1BP1, CAAP1, AKR1B10, MMAB, PRKCB, CDCA7, ITPR2, GNG7, ING3, G2E3, CRIPTO3, PIGP, CCDC71L, SLC25A24,
ANKAR, COQ5, TCN2, CTSC, DPPA4, SREBF2, HNRNPK, ATF5, ERG28, VENTX, SULF1, THG1L, HADH, MYB, HMGCR, ITPK1, TP53TG3F, DLX4, MLF1, USP22, SARS1, WDR5, ABCA3, RBBP7, FBP1,
HBE1, UNC93A, WDR55, TXNRD3, CA4, CNN3, HUS1, KCNMB4, SWT1, EMC2, RNF138, ELAVL4, RNF126, MARCHF9, FNDC10, GTF2H5, HMGN3, PDGFRA, FGFRL1, CBLN1, H1-3, DCAF11, H2AJ, ALKBH2, S100PBP,
ATPAF1, MRPL17, BRD3OS, IMPA1, SEPTIN6, SMDT1, RFT1, PPIC, LASP1NB, SGO2, PTP4A3, ANKRD11, LRGUK, REEP6, CASP9, EIF1, GPR160, GINS2, SMIM32, IMPACT, CPT2, IFRD1, HNRNPC, PSRC1, RHOT1,
APRT, H1-10, LONP1, LARP1B, ATF7IP, SHISA3, IGSF21, GKAP1, CD200, AFF2, PLSCR1, CORO1B, NAP1L5, ITLN2, MGAT5B, BARD1, TBCD, MECR, HMGCL, NR4A2, COMMD3, METTL25B, KLRG2, FMC1-LUC7L2, CHFR,
IGFLR1, CXADR, TIGD5, CNIH4, MT1H, NDUFA7, HSD11B2, TBC1D19, SLC43A1, GDF7, LMCD1, SLC5A2, KIRREL2, DDX43, CSTF2T, NT5C, MCCC1, RFLNB, TOX, RNF130, ANTKMT, AVL9, SLC1A4, AGK, SLC25A37,
OTX2, RNPEPL1, RBM3, STXBP1, STAG2, LMX1B, TMEM64, ETV1, HMMR, LSM8, GCHFR, SLC16A9, NPM1, CKS2, PYGB, GAS2L3, GABRG1, GAD2, RIMS3, BMERB1, CCNB2, ATG3, RELL2, ZNF90, PLK1,
NUP107, SLC33A2, KCNT2, ABHD10, PLAAT3, MMP1, FGFR1, FAM110D, CYP2R1, ECEL1, HOOK2, BST2, TMEM59L, CZIB, CD1D, GEMIN8, MRPL3, DORIP1, LMBR1, SAMHD1, NHLRC2, ZFPM1, CALB1, LMO4, C6orf120,
WDHD1, MBLAC2, RESF1, CD320, PPFIA3, DPYSL3, PCDH10, BRINP1, CBX3, LGALS12, BOD1, MOB4, TMEM215, GRB10, NIT2, NUDT8, NSMAF, RPA3
